Organism: Homo sapiens
Source: Enrichr library L1000 Kinase and GPCR Perturbations
Set type: genes differentially expressed after knockdown, knockout, mutation or overexpression of the named gene
Resource: https://clue.io/

Up-regulated or higher (300):
SP2, PSORS1C1, POPDC2, BTRC, TEX41, SCN4A, GPR52, TP53I11, TRPA1, MC3R, KCNH6, GPR85, SMG7-AS1, PRICKLE3, AKIRIN2-AS1, PLA2G2F, PLA2G3, BMP10, CTNNA3, LOC1720, AGMAT, GRIN2D, IFNA21, GP6, NPBWR2,
MAP3K11, ABCD2, TNN, VENTXP1, ADCY8, SCAND2P, LOC100130741, CPEB3, GPR173, SPO11, STRN4, IFNA14, KCNC4, RIMS2, ARR3, HGH1, GARNL3, SNTA1, ZSWIM1, CLDN11, CTAGE11P, ST7L, OR7E24, STAMBPL1, LENEP,
SLC5A4, USP2, FAM13C, EGR4, ZBTB33, AZGP1P1, BTG4, CYP2U1, PDPR, LOC400084, GCM2, ADARB2, TNNI3K, EFR3B, TTC12, MIR600HG, RBMXL2, HCRT, DUS2, WDR55, PLP1, OAZ3, ST8SIA2, TECTA, IGHG1,
CNTNAP3B, FSHR, SHB, OR2W1, MYO7B, CRYBA1, LPAL2, TLL1, SLC19A4P, GLRA3, TMEM209, MTMR10, NFKB2, KIR2DL1, MYCNOS, ZNF471, TCP10L3, SLC4A10, LRRC37BP1, RHEB, RASGRF1, SEMA4G, GABRG3, MXD3, RUNX2,
ADAM18, TIMM8B, RPS6KA6, ARHGEF15, LOC57399, SSX3, ADRB3, LYZL6, RS1, HS3ST3B1, UNC5C, LILRA5, FHL5, NEU3, DENND6B, SPAM1, USP29, FAM182B, CHAT, DELEC1, ADGRE1, MTHFR, TRIM48, NUP160, DRD3,
VIPR2, RPS2P45, DHX34, ZNF81, KCNA2, SLCO1A2, AKAP6, SPICE1, CRIP1, RPS6, TPRKB, VIM, ZSCAN12, MTMR8, MAFK, FOXL1, MINDY2, GPR50, MAGIX, ADAM22, LINC01558, SYCE1L, WNT6, HTR7P1, DGCR11,
TMC7, RNF31, CFAP70, SNAP25, TPH1, ZNF35, PEX16, PRMT2IP, DMC1, CDY1, RGSL1, JPH2, OR12D2, SCN7A, AP4E1, CAPN10, BMP8A, DNAJA4, RAX, FGF23, GML, LOC647070, RPL7, REG1CP, MORC1,
SCN10A, IL17A, CCDC144A, KIR3DX1, GPX5, UCP1, GSTT4, CHRNB3, LOC100131298, SLC4A7, NRP2, PIN1P1, RBMY2FP, LOC145678, GRIK3, IQCE, IFNA16, GPR4, SBSPON, TTC21B, LONRF3, SLC5A7, RBM12B-AS1, TRMT44, GFRA4,
AMOT, LRRC36, KNL1, ZNF614, PAPOLB, CRYBA2, SLC18A1, TUB, GIPR, DNAH3, LFNG, B3GALT5, GAGE1, MOCS3, CCZ1, ZNF442, PRPS1L1, GUCY2F, ACKR5, HDLBP, RORC, FAM66D, SEC14L4, TTLL4, TRMO,
OPRM1, ACSBG2, SCLY, RPS3A, KLK15, FLJ20712, RPS7, BMP8B, KRT35, MYEF2, PIGB, SIRPB1, ANKMY1, ANO10, SMIM2, DMPK, MTNR1B, BUB1, PTPRJ, TSSC4, EFNA2, PURG, CTAGE1, FKRP, PYGO1,
STMN4, IFT122, NEUROD4, HLA-DRB6, HCRTR1, NOX3, JAK3, CYLC1, CLCN6, L1CAM, BTC, GABRB2, P2RY4, AVPR1B, ZNF355P, PLEKHO2, MTNR1A, ADCY10, EPHA5, NFRKB, ANKS1B, MYO19, ELOA2, TRPM1, KCNQ3,
PPP1R2, ETV3, CHRNA2, RPL3L, GTPBP10, OR2H2, SARDH, PCDHGB6, MUSK, FOXD2, NUDT7, B3GALT1, PKMYT1, GADD45A, GPR135, TRIM3, ADAM10, PRKAG2, SEC14L3, KRTAP4-7, TMOD2, MROH9, TEX28, INSL6, SH3TC2

Down-regulated or lower (300):
ABCB9, ABCF2, ACTL7B, ADGRD2, AFF2, AGFG2, AKAP4, ALPG, ALX3, AMH, AP2A2, ARMC8, ATF7IP, ATP1B1, ATRX, B4GALT7, BCL2, BCO1, BLCAP, BMP3, BRF1, BTN2A2, C22orf46P, CACNA1B, CACNA1G,
CANT1, CCDC106, CCDC40, CCDC71, CCDC93, CCR6, CD207, CDC14A, CDC23, CDC42EP4, CDKL5, CEACAM21, CEP162, CFAP410, CHD5, CKAP2, CLBA1, CLCN1, CLK2, CLSTN3, CNNM1, CNPY4, COPS7A, CPLX2, CPSF4,
CRX, CRYBG2, CSHL1, CSNK1G1, CSNK2A1, CTBP1, CTDSPL, DALRD3, DDIT4, DDX47, DEF6, DENND2B, DIO3, DLG4, DLX4, DNM1, DNM1L, DPY19L1, DRD4, DYRK1B, EFCAB6, EFHC2, EFNA5, ELAVL3, EPN1,
EPO, ERAP2, ERCC3, ERP44, ESPN, ESRRB, ESS2, EVPL, EXOC7, EXOG, EXT1, FABP2, FAM106A, FAM120A, FAM149B1, FBXO21, FGF6, FKBP9, FSHB, FUT5, GABARAPL3, GALK1, GALR1, GAS2L1, GDF15,
GGA2, GGA3, GH2, GNAT1, GNRHR, GOLGB1, GOLT1B, GON4L, GP1BB, GRIK5, GSTCD, GUCY2D, GYPB, H2AC15, H3-4, H3C1, HCFC1, HELZ, HGC6.3, HGF, HLA-DOA, HOXA3, HPS4, HR, HRH3,
HSD17B1, HUWE1, IBTK, ICMT, IDE, IFNA6, IGHA1, IL3, IL36A, IMPG2, INSRR, ITGA9, KBTBD4, KCNG2, KDM4A, KHDC4, KIF3C, KLF17P1, KLHL20, KPLCE, LDHC, LMAN2, LOC441601, LOC79999, LPCAT3,
LPL, LRFN3, LRIT1, LRTM1, LUC7L, LY6G6E, MACF1, MAGEL2, MAP3K13, MAPK11, MAPK3, MBL1P, MED16, MEG3, METAP2, MGAT3, MIA2, MR1, MRC2, MRM1, MYL10, MYL7, MZF1, NAGLU, NCLN,
NDUFA9, NEU2, NGB, NKTR, NKX3-2, NLGN4Y, NME1, NOS2, NPAS2, NPHP4, NPY2R, NR2C1, NR5A1, NRSN2, NUP188, NUP50, NUP54, OGFOD3, OPA3, OPRL1, OR3A2, OSM, OTUD4, OTUD7B, OXT,
PAX9, PCBD1, PCDHA10, PCDHA5, PCDHB11, PCDHB12, PCDHB13, PCDHB17P, PCDHB6, PIK3C2G, PIKFYVE, PLEKHA5, POMC, PON2, POU2F1, POU2F2, PPP2CB, PRORP, PRRG2, PRUNE1, PSG11, PTGER3, QPCTL, QRICH1, QTGAL,
RAB28, RAI1, RBM4, RBP3, RECQL5, RNF2, RNF34, RNLS, RPL23AP53, RTEL1, RTF1, S1PR2, SAA3P, SARS1, SART3, SCT, SDK2, SENP3, SENP5, SHH, SHMT2, SLC25A17, SLC33A1, SLC35E2A, SLC38A7,
SLC66A3, SPTLC2, SQSTM1, SSTR1, STUB1, SUPT20H, SUPT7L, TAOK2, TBX19, TBX6, TERF2IP, TIMELESS, TLE6, TLR2, TLX1, TM7SF3, TMEM184B, TMEM238L, TMPRSS15, TNKS, TOP2A, TP53BP1, TPI1, TPT1P8, TRPC2,
TSHB, TSPAN9, TTI2, USP5, VASH2, VILL, VIPAS39, VPS13A, VPS35L, VPS9D1, VSX1, VWA7, WDR59, YTHDC2, ZBTB14, ZBTB7A, ZFHX2, ZNF133, ZNF268, ZNF337, ZNF358, ZNF606, ZNF75D, ZNF839, ZZEF1

Gene set: TTK knockdown 96h HCC515
